CPC004 HA1E 6H-toremifene-10.0
Homo sapiens, Enrichr library LINCS L1000 Chem Pert

Set type: genes differentially expressed after treatment with a drug or compound
Resource: https://clue.io/

Up-regulated or higher (56):
- NAXD (NAD(P)HX dehydratase)
- IGFBP1 (insulin like growth factor binding protein 1)
- AKAP13 (A-kinase anchoring protein 13)
- PPP1CA (protein phosphatase 1 catalytic subunit alpha)
- CACYBP (calcyclin binding protein)
- L1CAM (L1 cell adhesion molecule)
- IDUA (alpha-L-iduronidase)
- NR2F6 (nuclear receptor subfamily 2 group F member 6)
- SGF29 (SAGA complex associated factor 29)
- ASCL1 (achaete-scute family bHLH transcription factor 1)
- ALOX5AP (arachidonate 5-lipoxygenase activating protein)
- EPS8 (EGFR pathway substrate 8, signaling adaptor)
- DRD1 (dopamine receptor D1)
- AMT (aminomethyltransferase)
- PMP22 (peripheral myelin protein 22)
- NR3C1 (nuclear receptor subfamily 3 group C member 1)
- CA12 (carbonic anhydrase 12)
- DNAH3 (dynein axonemal heavy chain 3)
- COX7A2 (cytochrome c oxidase subunit 7A2)
- PREPL (prolyl endopeptidase like)
- CMAS (cytidine monophosphate N-acetylneuraminic acid synthetase)
- BATF (basic leucine zipper ATF-like transcription factor)
- ECD (ecdysoneless cell cycle regulator)
- PNLIPRP2 (pancreatic lipase related protein 2 (gene/pseudogene))
- MARS1 (methionyl-tRNA synthetase 1)
- ARHGAP28 (Rho GTPase activating protein 28)
- ITGB3 (integrin subunit beta 3)
- CYP2E1 (cytochrome P450 family 2 subfamily E member 1)
- NPBWR2 (neuropeptides B and W receptor 2)
- CBFA2T2 (CBFA2/RUNX1 partner transcriptional co-repressor 2)
- ZNF821 (zinc finger protein 821)
- CLPX (caseinolytic mitochondrial matrix peptidase chaperone subunit X)
- CCR3 (C-C motif chemokine receptor 3)
- CENPN (centromere protein N)
- CCKAR (cholecystokinin A receptor)
- TAF6 (TATA-box binding protein associated factor 6)
- KDM6A (lysine demethylase 6A)
- CRBN (cereblon)
- AMZ2 (archaelysin family metallopeptidase 2)
- ACOX1 (acyl-CoA oxidase 1)
- APOE (apolipoprotein E)
- HDC (histidine decarboxylase)
- NPAS2 (neuronal PAS domain protein 2)
- DSG2 (desmoglein 2)
- PLEKHH3 (pleckstrin homology, MyTH4 and FERM domain containing H3)
- OAS1 (2'-5'-oligoadenylate synthetase 1)
- IGHM (immunoglobulin heavy constant mu)
- CREB1 (cAMP responsive element binding protein 1)
- ATP6V0E1 (ATPase H+ transporting V0 subunit e1)
- NOTCH1 (notch receptor 1)
- PTK2B (protein tyrosine kinase 2 beta)
- NPHS2 (NPHS2 stomatin family member, podocin)
- ANK2 (ankyrin 2)
- MTMR7 (myotubularin related protein 7)
- KDM3A (lysine demethylase 3A)
- MYOZ1 (myozenin 1)

Down-regulated or lower (23):
RFC5, CALM1, ATP2B2, CEP135, ARID5B, C1orf116, H2BC8, LHCGR, REEP4, CD84, ICOS, CDC40, FGF5, STX1A, AOX1, HEY1, BTN2A2, XBP1, SOX11, PTPN1, ANKRA2, CCL5, ATP2B1
